Adenocarcinoma Over-Expression Mir-30A-5P Mir-30A-3P GSE142695 1
Homo sapiens, Enrichr library RNAseq Automatic GEO Signatures Human

Study: GSE142695
Set type: genes differentially expressed between conditions of a GEO RNA-seq study

Up-regulated or higher (250):
BTN3A1, ZFTA, SEC14L4, SLC8B1, MARCKSL1, MIR9-1HG, SLC4A4, HCN2, YPEL2, ZBTB47, LRRN2, FAM219B, ZDHHC8, EPHB3, LRP10, PLA2R1, HOMEZ, CD276, HLA-E, ABTB1, FAM20C, KAT2A, B4GAT1, MUM1, RAB5B,
SPRED3, RHOV, RGS11, PLEKHF1, SMO, GTF2IP4, SMG1P7, PANX2, FURIN, ADAMTS10, GYS1, ZNF341, SKI, ACSS1, ST6GAL1, HHIPL2, MEGF8, COL27A1, NINL, CTSF, PHF13, TBC1D3L, NBEAL2, RHBDL1, S100P,
SUMF1, COCH, SLC29A2, AQP7, ATG2A, EMP2, C1RL, TGM2, DMPK, STAT5A, KRT15, CHST14, ANKRD13D, NAB2, NSUN5P1, HSPA1B, GIGYF1, TRPV1, PRODH, NUMBL, CD55, TRAPPC6A, PRDM15, ABCD1, ZBED1,
EFNA1, ST3GAL2, ID2, PHLDB1, ZFP14, PRKX, IRF1, EGFL7, PDK4, CICP14, EIF4EBP2, RGCC, ATP2A3, PRICKLE4, POFUT4, ACVR1B, PALM, IQCE, NAB1, VAT1, FZD7, NLRP2, DGCR5, RSRP1, RETREG2,
KCTD6, ZNF133, C1GALT1C1, ITM2C, UGT1A9, EPHB4, HLA-B, HSPA1L, SEZ6L2, ID4, CTNNBIP1, WDR81, GLMP, FN3K, SLC16A3, HELZ2, RMND5A, RGL3, PKDCC, CAPS, CALCOCO1, EFNA4, SEPTIN5, SEMA4F, MIEF2,
MATN2, ASS1, TMC6, BTN3A2, ID1, GALNT11, SLC16A13, MED28, PDGFA, DNASE1L1, UNC5D, HNF1B, NBPF15, INSIG1, DEDD2, ARL4D, CD9, SELENOO, SORCS2, SLC17A5, GADD45B, PLXNA3, RAB40B, HSPA1A, ENGASE,
PRMT2IP, CBX2, FKBP11, MROH6, PBXIP1, OTX1, C4BPA, LRFN1, EIF4B, PLCG2, JDP2, ACAD8, FZD4, OPRL1, GLCE, TLE2, NHLRC3, GFOD2, ARRB1, SYNGR1, NR4A1, AHSA2P, ADAM23, LXN, RAD9A,
NR4A2, HSPA8, RDH16, LRRK1, GALNT4, ZFYVE21, ANO3, TMEM61, OAS1, TNK2, EEIG1, LUC7L3, TRIM45, AP3M2, MAGED2, IRF9, CHST12, PLA2G15, MFNG, BTG2, OBSL1, ACCS, TMEM45A, SESN1, GABBR1,
PLD2, HLA-DMB, MAPK4, HGSNAT, DHRS1, LRFN4, WASH6P, LGALS3BP, CRISP3, ATG16L2, NFATC4, ZNF112, CACNB2, LPCAT4, ST6GALNAC6, ANKRD9, SH2B1, ECHDC2, CLK2, AADAC, LRP3, OPN3, GSDMB, CRYAB, ARHGAP27,
SACK1H, ALS2CL, XKR8, PCSK9, MOGS, GPR37, HSF4, MARVELD1, GID4, BICDL1, PGGHG, NECAB3, RETREG3, EID1, DDIT4, SSH3, FAM117B, PERP, LZTS2, HPS6, RAB3A, ZNF275, COQ8A, MAP3K6, MAPK7

Down-regulated or lower (250):
KPNA4, GPATCH4, GSPT1, NFIL3, UFM1, MRPS30, DYNC1H1, ATG12, RRP12, PSME3, KCTD1, CILK1, GARS1, TES, CREB5, ALDH3A1, PHC2, RUNX1, PAWR, CSGALNACT1, SYNE1, GTF2H3, CPEB4, DKC1, ORC5,
CEP55, MTREX, WARS1, SESN2, MCAM, ETF1, ZBTB2, NUP54, MEF2D, ZFR, TRIB1, OSBPL6, GFM1, IPO4, DNAJA3, MTIF2, EGR1, SCN9A, NR1D2, CNDP2, ACTR3, MTMR6, DDX10, HKDC1, ATF3,
GEM, JUN, FOSB, BZW1, ZPR1, DDX3X, RBM15, SYTL2, UPF3B, PIGA, POLR1F, FKBP5, CA9, PPP1R15A, PES1, SIDT1, DBF4, UTP4, ATP2B1, PPP2CA, PALLD, SH3RF1, NMD3, TNPO3, ARSJ,
LASP1, FRMD4B, FOXQ1, SGO1, GALNT2, TCHP, NCBP1, RCAN1, EZH2, EHD4, TSTD2, PNO1, TAF9, TMEM59L, MLLT3, RPL22L1, FHL2, PTGFRN, SLC39A14, CEBPG, GALE, FBXO42, CYB5D1, UPP1, ENOX2,
GTPBP2, FOSL1, EPB41L5, RAPGEF1, CDCA2, EIF4G2, ARHGAP11A, PVR, GOLGA4, TLE1, MRPS10, RND3, RP11-278L15.6, RIOX2, MRPL3, IFT46, GNAI3, COPS2, CNTRL, LURAP1L, TWF1, NEDD4, REPS1, SLC5A11, ZHX1,
HMMR, ACAD11, SHOC2, RNF6, PPM1B, RASSF6, PNPO, TENT2, NUP88, TFE3, PLCXD3, NOP58, KCTD9, AMIGO2, PPP3R1, ATF5, TMEM209, GPD1L, CPSF2, FAF2, GDF15, TEX261, VPS33A, CDCA8, SYNCRIP,
SYNPO2, ME1, CNKSR3, IFT56, CCDC6, RNF19A, NIBAN1, GOSR1, ZNF146, ASCC3, NEBL, KLF6, TDP2, HNRNPLL, RNGTT, ZFAND1, CCNYL1, LRRFIP2, PSPH, CHMP2B, ADAM9, MFN2, LRRC26, MTDH, UBE3A,
CLIP1, DPH2, KLHL4, FAM167A, XPO6, GTF2H1, MAP1LC3B, AC093616.4, PDE3A, SMG5, CPNE8, UNC5B, PPP2R5E, HSPB8, PAK1IP1, TNFRSF10B, TRIM37, ZFAND3, ENAH, RIOK3, VAV1, PPP2R2A, PLS1, TAX1BP1, SLC25A33,
AP4E1, KCMF1, ZC3H15, PPP1R2, SLC25A32, CABLES1, RRN3, NARS1, PRR11, RBCK1, GALNT10, TSR1, NOL6, PYROXD1, ZCCHC4, NCAPG, SNTB1, FBXO45, STK32B, AJUBA, CSNK1A1, NFKB1, ZNF770, OCLN, RSPRY1,
RNF115, PITPNB, TRIML2, POLR3C, PALS2, MIOS, TMEM156, YME1L1, GPAT3, PDK1, NRCAM, OTUD6B, SPX, DCUN1D5, DNAJC2, AKNA, STX1A, TPX2, GALNT1, CKAP5, MED10, PRMT3, HIF1A, INTS14, S1PR3
